# Atr Melenama Tumor Microenvironment GSE94264 1

Organism: Mus musculus
Source: Enrichr library RNAseq Automatic GEO Signatures Mouse
Set type: genes differentially expressed between conditions of a GEO RNA-seq study

Up-regulated or higher (249):
2310011J03Rik, 2810047C21Rik1, Abtb2, AC125149.3, Adarb2, Aktip, Alkbh6, Aph1b, Arg1, Arln, Asl, Atp6ap2, Atp6v1f, Atp6v1g1, Atp8a2, Aurkaip1, Bag3, Bambi, Bcas1, Bckdha, Bcl2a1d, Borcs6, C2cd4d, Capza1-ps1, Cbx4,
Ccdc125, Ccdc85b, Ccl24, Cdh6, Cebpe, Celf3, Cfap74, Chmp4b, Cib1, Clpp, Clstn1, Col4a3, Cops9, Corin, Cort, Cpm, CR974586.6, Ctns, Cyp26a1, Dapk2, Def8, Dennd6b, Dhps, Dpm3, Drap1,
Dtnbp1, Dvl1, Dyrk3, Ell, Emc1, Eno1b, Entpd4b, Espnl, Fam177a2, Fancc, Fis1, Fxyd4, Gabrd, Gadd45a, Get4, Glo1, Glrx2, GM10025, Gm10036, Gm10046, Gm10132, Gm10167, Gm10443, Gm10709, Gm12338,
Gm12901, Gm13841, Gm14418, Gm14434, Gm15501, Gm16042, Gm16477, Gm16867, Gm2011, Gm20482, Gm2427, Gm28042, Gm38317, Gm42421, Gm43110, Gm43302, Gm525, Gm5909, Gm7334, Gm7658, Gm8210, Gm8276, Gnl1, Gpr3, Gtpbp1,
H2-Eb1, Hao1, Hemk1, Herc1, Hyal3, Hyi, Icam4, Idi2l, Ighg1, Igkv12-98, Igkv6-13, Jmjd7, Kctd14, Klhdc4, Klra3, Klra9, Lactb, Ldlrap1, Lmbr1l, Lmtk2, Lsm7, Map2k2, Mapre3, Mcoln1, Meltf,
Mettl6, Mfsd6l, Mpp7, Mpv17l, Mpv17l2, Msantd2, Mthfsl, Mul1, Mybpc3, Ncoa4, Ndufa12, Ndufa7, Niban3, Nim1k, Nlrp12, Nrgn, Oacyl, Ogdhl, Omp, Or8b53, Orm2, Osgin1, Otoa, Paqr8, Pex39,
Pfdn6, Phactr1, Phgdh, Pla2g12a, Plac9, Pmm1, Pnkp, Ppa2, Ppih, Ppp1r2-ps4, Ppp1r3e, Ppp2r3d, Psenen, Psmb5, Ptgds, Pts, Pusl1, Rab6b, Rapgef4, Rbm11, Rcn2, Ren1, Rex1bd, Rgl2, Rims1,
Ring1, Rnasek, Rnf182, Rnf26, Romo1, RP24-77E13.4, Rpl3, Rpl34, Rps15a-ps8, Rps18, Rps19-ps6, Rsl1, Rundc3b, S100a1, S100a6, Samd11, Scand1, Serhl, Serinc5, Serpina11, Sh2d6, Shisa2, Shkbp1, Slc20a2, Slc25a15,
Slc6a13, Slco1c1, Snrpb, Spg21, Spsb3, Spsb4, Stra6, Strc, Suco, Syngr1, Sys1, Szrd1, Tbc1d10a, Tgfbr3l, Tm4sf1, Tma7-ps, Tmem222, Tmem254, Tmem86a, Tmprss9, Tnk2, Tomm6, Trappc5, Trav13-5, Trim43c,
Trir, Trmt6, Trpm6, Tulp2, Tusc2, Ube2j2, Ubxn1, Uqcc5, Vsig2, Wdr31, Whr1, Whrn, Xlr4a, Xrra1, Yif1b, Zdhhc18, Zfand2b, Zfp268, Zfp429, Zfp618, Zfp706, Zfp738, Zfp968, Znhit2

Down-regulated or lower (250):
Sim1, Cyb5r1, Zcwpw2, Fgfr4, Igsf10, Kctd12, Siae, Sik2, Tenm1, Zfp322a, Sh3rf1, AI607873, Ints8, Dpp8, Rnase4, Aste1, Pon3, Abhd14a, Nlrp1a, Carmil3, Zfp57, Nfya, Ifi205, Adgre1, Cphx1,
Med1, 6330549D23Rik, AU019823, Tent2-ps1, Stab1, Rpl29, Lgr6, Srbd1, Gm5900, B3galt2, Gm11839, St3gal1, Papola, Gnl3l, Gm16016, Pygb, Ifi204, Itsn1, Hsph1, Gm43720, Nlrp2, Angptl1, Prps1, Zfp46, Npl,
Gm10557, Nme6, Tmt1a2, Adamts5, Btnl2, Col4a1, Resf1, Slc4a3, Adamts12, Rab4a, Pitpnm2, Dnai4, Tpp1, Slc15a2, 6030445D17Rik, Trp53inp1, 3100002H09Rik, Spa17, Birc6, Siglece, Ints2, Akap6, Simc1, Gm5620, Ifi211,
Slfn9, Bmpr1a, 2610005L07Rik, D130007C19Rik, Hspa5, Wee1, Man1a, Gbp7, Scn2b, Rmnd1, Ext1, Ncoa4-ps, GM9864, Zfp977, Ehd2, Socs4, Pxdn, Pdia6, AW549877, Mmut, Ankfy1, Zfp808, Uhrf2, Sugp2, Eda2r,
Tmem230, Zfp976, Gm3375, Rnf26rt, Tlr13, Prkab2, Pnrc2, Tex13b, Gm11400, Zbtb8a, Adamts15, Ralgapa1, Cfap126, Zfp820, Gm5898, Mgat4c, Rpl30, Rnf20, GM10040, Ccnb1ip1, Hsd3b7, Fam111a, Itih6, 1700001J11Rik, Vps13b,
Stk35, Acmsd, Gm8493, Tekt2, Lonrf2, Gm14150, Stxbp4, Dab2, Rps18-ps3, Eno1, Tmod1, Gm15931, Jcad, Msl3, 3000002C10Rik, Nek4, Vamp3, Hdlbp, Sfi1, Tlr7, Tubgcp4, Phtf1, Glns-ps1, Slc25a30, Zfp458,
Frem1, Tlr4, Ngfr, Ifi213, Bfsp2, Ccdc3, Lpp, Eya4, Zfp62, Ap3b1, Tril, Gm13071, Gm44954, Caprin1, Far1, B3gnt3, Ap2a2, Tbc1d2b, Uggt1, Mlh1, Cdk5rap1, Gm10337, Gm16531, Stk11ip, Zfp975,
Guca2a, Ago4, Gucy1a2, L3hypdh, Fam120c, Muc6, Nckap1, Sprn, Btnl10, Ccng1, Rpl3-ps1, Ncf2-rs, Sned1, Zfp949, Ppp1ccb, Arid4a, Dnajb5, Cep162, Atpsckmt, Magt1, Capza1, Satb1, Cyp4a10, Slx4ip, Thap2,
Gm8797, Tmem252, Gm6206, Cd300ld3, Ercc5, Gm14036, Gm4134, Usp40, Musk, Atp10a, Zfp972, Banp, Amhr2, Zfp773, Cep83, Ppp1r12a, Gm10033, Rpl34-ps1, 9030612E09Rik, Mucl1, Pla2g2d, Gm43960, Gm6548, Clmp, C2cd3,
Ndufa12-ps, Mapk1ip1l, Epha5, Jrk, Opn4, Nek11, Tnxb, Rer1, Dctn5, Ddn, Kbtbd2, Ppihl, Ulbp1, Phf8, Disp2, Rnf169, 4930444P10Rik, Marchf1, Arhgap19, Casp8ap2, Colgalt1, P4ha2, Parp3, Lamtor3l, Gm10221

Study: GSE94264
